Organism: Homo sapiens
Source: Harmonizome dataset LINCS L1000 CMAP Chemical Perturbation Consensus Signatures
Set type: small molecule perturbation
Association: gene-small molecule associations by differential expression of gene following small molecule perturbation
Measurement: gene expression by L1000 assay

Increased expression (82):
LMAN1L, PROP1, GABRD, SLC8A2, NECAB2, SLC44A4, TNFRSF13B, H1-6, CYTH3, TMC5, PPP1R13B, CSNK2B, C8orf44, FBXL18, ADAMTS7, ACKR2, TOX3, IGF2BP1, CNPY4, TNXB, SOD3, MEF2C, EPHX1, ADGRF1, AMELY,
NTAN1, VPS37B, BRD7P3, PSEN2, LSM2, KEL, POU2F2, ELAVL3, HYAL4, GJD2, BSN, IFNA6, ADAM30, PPFIA2, PRMT8, ZNF646, ICAM5, NEUROD2, TGFBR2, RAB11FIP5, TUBBP5, PSD, DGCR5, RNF167, KCNA2,
ALDH1A3, CADM3, TNFSF12, GDF2, UNC13A, DCAF7, APBB1, BAG6, SSX3, IGFALS, CEP70, CDH15, DRD3, DDOST, HES2, LIM2, HLA-DOA, OR1F2P, MYOG, ROBO4, TNRC6B, CXCR6, RNF187, GNAT1, AGPAT1,
MOCOS, STX1A, ZFR2, PDZK1IP1, TBC1D8, BAIAP2, SRC

Decreased expression (45):
- FGFR2 (fibroblast growth factor receptor 2)
- MYOZ3 (myozenin 3)
- CEP43 (centrosomal protein 43)
- UBA5 (ubiquitin like modifier activating enzyme 5)
- SHOX (SHOX homeobox)
- EBNA1BP2 (EBNA1 binding protein 2)
- SMCO4 (single-pass membrane protein with coiled-coil domains 4)
- MRC2 (mannose receptor C-type 2)
- ACAT2 (acetyl-CoA acetyltransferase 2)
- TBP (TATA-box binding protein)
- SLC5A6 (solute carrier family 5 member 6)
- INHBA (inhibin subunit beta A)
- PRRG1 (proline rich and Gla domain 1)
- ATP11A (ATPase phospholipid transporting 11A)
- RHEBP1 (RHEB pseudogene 1)
- PPP2R5A (protein phosphatase 2 regulatory subunit B'alpha)
- DNAJC2 (DnaJ heat shock protein family (Hsp40) member C2)
- ADAMTS3 (ADAM metallopeptidase with thrombospondin type 1 motif 3)
- FPR2 (formyl peptide receptor 2)
- SLC7A6 (solute carrier family 7 member 6)
- TGFB3 (transforming growth factor beta 3)
- GPATCH2 (G-patch domain containing 2)
- PHKA2 (phosphorylase kinase regulatory subunit alpha 2)
- NEK3 (NIMA related kinase 3)
- CDKN1B (cyclin dependent kinase inhibitor 1B)
- BMP7 (bone morphogenetic protein 7)
- TENM1 (teneurin transmembrane protein 1)
- WWOX (WW domain containing oxidoreductase)
- MAGEH1 (MAGE family member H1)
- IFRD2 (interferon related developmental regulator 2)
- KIF26B (kinesin family member 26B)
- HAUS7 (HAUS augmin like complex subunit 7)
- DSCR4 (Down syndrome critical region 4)
- RBM28 (RNA binding motif protein 28)
- TGS1 (trimethylguanosine synthase 1)
- TP53BP1 (tumor protein p53 binding protein 1)
- FAM76A (family with sequence similarity 76 member A)
- ANO2 (anoctamin 2)
- FOXE1 (forkhead box E1)
- AFF2 (ALF transcription elongation factor 2)
- GCKR (glucokinase regulator)
- EPB41L5 (erythrocyte membrane protein band 4.1 like 5)
- USP29 (ubiquitin specific peptidase 29)
- PAICS (phosphoribosylaminoimidazole carboxylase and phosphoribosylaminoimidazolesuccinocarboxamide synthase)
- PLIN4 (perilipin 4)

Gene set: BRD-K89674009
